Sinomenine_A-427
Homo sapiens, Harmonizome dataset Tahoe Therapeutics Tahoe 100M Perturbation Atlas

Sinomenine perturbation in A-427 cell line (Tahoe Therapeutics)

Set type: drug perturbation
Association: gene-drug perturbation associations by differential expression of gene following drug perturbation
Measurement: gene expression by RNA-seq

Increased expression (100):
- HSP90AB1 (heat shock protein 90 alpha family class B member 1)
- TPM3 (tropomyosin 3)
- EIF4G1 (eukaryotic translation initiation factor 4 gamma 1)
- MMP12 (matrix metallopeptidase 12)
- NPM1 (nucleophosmin 1)
- VMP1 (vacuole membrane protein 1)
- RTN4 (reticulon 4)
- ERRFI1 (ERBB receptor feedback inhibitor 1)
- HSP90AA1 (heat shock protein 90 alpha family class A member 1)
- UAP1 (UDP-N-acetylglucosamine pyrophosphorylase 1)
- CRIM1 (cysteine rich transmembrane BMP regulator 1)
- BRD2 (bromodomain containing 2)
- AKAP12 (A-kinase anchoring protein 12)
- RPL3 (ribosomal protein L3)
- HSPA9 (heat shock protein family A (Hsp70) member 9)
- ZBTB20 (zinc finger and BTB domain containing 20)
- MARCHF4 (membrane associated ring-CH-type finger 4)
- USP34 (ubiquitin specific peptidase 34)
- EZR (ezrin)
- ZNF638 (zinc finger protein 638)
- JMJD1C (jumonji domain containing 1C)
- KTN1 (kinectin 1)
- IGF2BP2 (insulin like growth factor 2 mRNA binding protein 2)
- OSBPL8 (oxysterol binding protein like 8)
- CTNNA1 (catenin alpha 1)
- EXOC6B (exocyst complex component 6B)
- CCDC88A (coiled-coil and HOOK domain protein 88A)
- HSP90B1 (heat shock protein 90 beta family member 1)
- SRRM1 (serine and arginine repetitive matrix 1)
- RRM2 (ribonucleotide reductase regulatory subunit M2)
- NFAT5 (nuclear factor of activated T cells 5)
- PCM1 (pericentriolar material 1)
- APLP2 (amyloid beta precursor like protein 2)
- BIRC6 (baculoviral IAP repeat containing 6)
- DNAJC5 (DnaJ heat shock protein family (Hsp40) member C5)
- KPNA4 (karyopherin subunit alpha 4)
- PABPC1 (poly(A) binding protein cytoplasmic 1)
- SON (SON DNA and RNA binding protein)
- ERO1A (endoplasmic reticulum oxidoreductase 1 alpha)
- RABGAP1L (RAB GTPase activating protein 1 like)
- ZNF148 (zinc finger protein 148)
- PPP1R12A (protein phosphatase 1 regulatory subunit 12A)
- ZNF292 (zinc finger protein 292)
- SLC2A3 (solute carrier family 2 member 3)
- CSNK1A1 (casein kinase 1 alpha 1)
- PPFIBP1 (PPFIB scaffold protein 1)
- TTC3 (tetratricopeptide repeat domain 3)
- P4HB (prolyl 4-hydroxylase subunit beta)
- EIF4A2 (eukaryotic translation initiation factor 4A2)
- PHC3 (polyhomeotic homolog 3)
- MYL6 (myosin light chain 6)
- SERPINB2 (serpin family B member 2)
- ERBIN (erbb2 interacting protein)
- NF1 (neurofibromin 1)
- DYNC1H1 (dynein cytoplasmic 1 heavy chain 1)
- AKT3 (AKT serine/threonine kinase 3)
- PIP5K1A (phosphatidylinositol-4-phosphate 5-kinase type 1 alpha)
- NEBL (nebulette)
- EIF3A (eukaryotic translation initiation factor 3 subunit A)
- RSF1 (remodeling and spacing factor 1)
- HNRNPA1 (heterogeneous nuclear ribonucleoprotein A1)
- GJA1 (gap junction protein alpha 1)
- SAMD4A (sterile alpha motif domain containing 4A)
- XPO1 (exportin 1)
- HERC4 (HECT and RLD domain containing E3 ubiquitin protein ligase 4)
- VPS13B (vacuolar protein sorting 13 homolog B)
- RUNX1 (RUNX family transcription factor 1)
- SPATS2 (spermatogenesis associated serine rich 2)
- LGALS12 (galectin 12)
- OGA (O-GlcNAcase)
- LUC7L3 (LUC7 like 3 pre-mRNA splicing factor)
- ATP11A (ATPase phospholipid transporting 11A)
- PSME4 (proteasome activator subunit 4)
- STAT1 (signal transducer and activator of transcription 1)
- RERE (arginine-glutamic acid dipeptide repeats)
- EIF4G2 (eukaryotic translation initiation factor 4 gamma 2)
- AFF4 (ALF transcription elongation factor 4)
- PRRC2C (proline rich coiled-coil 2C)
- PHF21A (PHD finger protein 21A)
- TXNRD1 (thioredoxin reductase 1)
- CAMSAP2 (calmodulin regulated spectrin associated protein family member 2)
- WWOX (WW domain containing oxidoreductase)
- TJP1 (tight junction protein 1)
- POLR2A (RNA polymerase II subunit A)
- FNIP1 (folliculin interacting protein 1)
- NALF1 (NALCN channel auxiliary factor 1)
- ARFGEF3 (ARFGEF family member 3)
- SERTAD2 (SERTA domain containing 2)
- GBE1 (1,4-alpha-glucan branching enzyme 1)
- POLR2B (RNA polymerase II subunit B)
- ANK2 (ankyrin 2)
- GSK3B (glycogen synthase kinase 3 beta)
- TENM3 (teneurin transmembrane protein 3)
- CCN2 (cellular communication network factor 2)
- SRRM2 (serine/arginine repetitive matrix 2)
- EFNA5 (ephrin A5)
- KDM2A (lysine demethylase 2A)
- ARB2A (ARB2 cotranscriptional regulator A)
- SPRED2 (sprouty related EVH1 domain containing 2)
- BPTF (bromodomain PHD finger transcription factor)

Decreased expression (100):
TMSB10 SEMA3A NLGN1 PDE4D RPL35A NHSL1 PTMA GAPDH STARD4 EHBP1 CUBN ACTG1 GNAS RPS24 PITPNC1 ATP5F1B TPT1 ZNF804A MYL12B HMGA2 ITGBL1 IFIH1 TM4SF1 ALDH1A1 MGAT4C
RASAL2 RPL23 RPL34 S100A6 ROBO2 GNB1 TUBB RPL26 CMIP NR2F1 KLF6 SCD KPNB1 EGR1 TFPI LMO7 NR5A2 RPL31 RPLP1 CLDN1 PCDH9 SYT1 VTI1A LRRTM4 S100A10
EPHA5 ADGRG6 RPL19 HSPB1 BCHE RPL38 HNRNPD NSD2 FAM110C ANKRD12 RPLP0 CXADR ZNF217 DLC1 RPS20 HNRNPAB FTL RPL9 KHDRBS1 CSMD3 HSPA5 FSTL5 GASK1B MARCHF6 CBX3
MTAP AHNAK ARL6IP1 NABP1 DNAH14 RPLP2 SMC4 TPI1 RAB10 AHR CANX YWHAE KHSRP CNRIP1 TRAF3 ARF1 MKI67 PARK7 VCL RPS21 NPC1 CCT8 RBM39 TBL1XR1 CUX1
